Organism: Homo sapiens
Source: Enrichr library LINCS L1000 Chem Pert Consensus Sigs
Set type: genes differentially expressed after treatment with a drug or compound
Resource: https://maayanlab.cloud/sigcom-lincs/#/Download

Up-regulated or higher (244):
PFKL, DST, NME4, ARHGEF3, IFITM2, CFB, HMGA1, VSNL1, GNPTAB, EFHD1, NHERF1, EREG, S100A2, DEK, NINJ1, ACTA2, MICB, IDI1, TNS1, DNTT, IL2RG, MMP7, SMCO4, S100A7, GPER1,
SSBP2, DPYD, KDELR3, CCNB1IP1, HLA-E, KRT14, QPRT, SMAD1, ATP5MC2, GIMAP6, REPIN1, IGFBP5, PRKCH, RRAGD, HSPA2, LPAR6, CADPS2, CTSZ, GLUL, DEFB1, SLC2A3, CXCL5, JPT1, LSM2, LTA4H,
HLA-DRA, TNFAIP3, WFDC2, PRPF4, PLBD1, SRPRB, CAPN6, SPARC, STK26, GYG1, MYO5C, ACTG2, APOBEC3B, IFITM3, CXCL2, FRMD4B, CX3CL1, MAL, CD74, CAPNS1, CHPT1, FAM171A1, HSPA8, RPL35A, ALAD,
RNF167, BAG2, NKX3-1, IFNG, SRC, ABCB1, A2M, GPM6B, NUPR1, OLFM4, HLA-A, ST6GALNAC2, HNRNPUL1, CCNG1, LGR5, FGFR4, FAR2, NR3C1, RSL1D1, NMB, UQCRH, TNFRSF14, MGP, SPRR3, BCAT1,
MATN2, NDRG2, YME1L1, ANP32E, CXCL8, PLN, CDC20, SCYL3, PKM, AHCY, SVIL, SYT1, MME, ERG, SCD, PTN, RPP38, LAMP3, HMGCS1, ACTB, SMAGP, FOXC1, EGF, IFITM1, CDCA4,
PIPOX, BID, KIF14, ALDH1A1, OXA1L, CALB1, GCA, FLI1, PLIN3, LTF, RPS5, KLHL21, MYLK, SCML1, IQGAP2, MPP1, MMP1, ZNF140, ZIC1, SELE, TNC, RHCG, CRNN, CRYM, BMP4,
DES, SNAP25, UBB, HACD3, CCL20, ESD, WIF1, CRYAB, FAIM2, IDH2, TARBP1, SPARCL1, CKB, BCL2A1, OAZ1, COBL, CAPG, HERPUD1, IGBP1, MREG, CXCL1, BTK, SPP1, DNMT3B, CNN1,
IGLL1, TFPI, MYH11, SF3A2, CXCL3, SORBS1, SELENOT, FABP7, RGS5, MMP12, BEX4, LGALS9, GLDC, TSPYL5, PPM1H, MED6, CD177, DPEP1, CRYL1, MSMO1, STC1, TMOD3, TXNDC9, ENO2, PEG3,
TUBB, LILRA2, CTSH, ICAM1, DAXX, ZNF430, KRT13, CSGALNACT1, KCNMB1, GPC4, ABCG2, NRN1, CCNB2, KRT6A, COBLL1, ZNF91, NOP53, RPS26, PGAM1, RARRES1, PDE8B, RPL26, UCHL1, MAX, MYB,
TRIP6, PRRG4, MZT2A, MMP3, HSPB1, SLC15A2, LY6D, GRB14, SLC47A1, HLA-B, ELP5, SIRAL2, CDC42, EIF5, CXCL13, CD52, FXYD6, PI3, TCEAL9

Down-regulated or lower (247):
DEGS1, LPL, CD72, CHST1, KRT8, GSTM3, ESYT1, DNAJC12, DLX2, LEF1, IRS2, NADK, NOTCH2, AZGP1, ADAM28, FAM50A, SCGB1D2, CDSN, SLC20A1, C4BPB, SCGB2A2, CTSC, NBPF10, SCAF4, RGS13,
BCAR3, ASS1, DHRS2, TOB1, DLC1, KCTD12, INHBB, FTH1, SIK1, CYTL1, ABCG1, ODC1, SDC1, DSC1, AHNAK, EIF4G3, EPB41L4B, WDR26, ENPP1, IER5, MMD, IGFBP4, SCD5, ADIPOQ, HEY2,
PDE9A, AKR7A2, RHOBTB2, HOMER3, ACADVL, ATP5IF1, AMIGO2, APBB2, PPM1E, CA12, TLR4, NPTX2, SERPINA1, AGTR1, EEF1A2, TGFBI, CHI3L1, MFSD1, MAP7D1, APMAP, SLC39A8, CCDC88A, SLC35D1, LPAR2, TENT4A,
ZBED5, TMEM70, HSD17B2, CEACAM5, TNFRSF21, TM4SF4, CPS1, TMT1A, SWAP70, SIKE1, ZNF83, EZR, FABP4, IL11RA, PAEP, REX1BD, FMOD, PTS, LY6E, DOCK9, PCNA, GUSB, CNIH4, CELSR1, MYBL1,
RHBDF1, LAP3, ZBTB20, LGALS4, SLC30A1, ELOVL4, TTC39A, BICC1, THY1, HOXC6, LRP8, RECK, CAMSAP2, ITPR3, MS4A1, ISLR, NNMT, SLC38A2, CYP3A7, FEZ1, WT1, KRT7, PELI1, CDK14, RARRES2,
SGCE, SOHLH2, CHAC1, TSPAN13, CD19, CILP, ANXA10, ANXA4, BANK1, KRT2, CDH17, NOTCH2NLA, KLK5, NLRP2, STAB1, PAWR, NFATC3, AKR1C1, NXF3, FKBP4, COMP, LYPD1, DNAJA3, FBN1, LPCAT1,
RNH1, STK17A, DSP, CHD1L, BTBD3, RTN2, HACD2, ATP2A3, C4BPA, SGK1, GNAI1, CIDEA, HAUS3, APLP2, CDIPT, PDZD2, FCN3, SPINK1, TFAP2C, SNAI2, COL10A1, MSLN, SCGB2A1, WSB1, DCPH1,
MYRF, CD36, FGA, STUB1, LRRC15, AKR1C2, FXYD3, CDC25B, IGSF3, NLGN4X, FUT1, MET, ADARB1, ARNT2, PURA, AEBP1, WDR13, MN1, OSBPL3, AKR7A3, DYNLT1, FGL1, EGR3, SCNN1A, MOK,
PLA2G4A, FHOD1, CD40, WDR19, CARD10, NVL, MAMLD1, STAP1, PPP3CA, PXDN, SLC43A3, RALGPS2, FGB, CCNL2, IKZF1, LAMB1, OSBPL10, LAMC1, PLXNB2, LAMP5, LGR4, KRT19, FST, RABEP2, CYP4B1,
TAX1BP3, MLPH, TMPRSS3, PCGF3, TLE4, USP47, NCOA2, MAGEA3, SLC35E2B, TRAPPC3, ZDHHC13, PDGFC, ST6GALNAC5, TFF3, PLAAT3, PAX5, FAM3C, MT1M, ELOB, RPS4Y1, CD63, SIDT2

Set: Dipraglurant
